Set: CPC006 A549 24H-BRD-K10705233-40.0
Species: Homo sapiens
Database: Enrichr library LINCS L1000 Chem Pert
Set type: genes differentially expressed after treatment with a drug or compound
Resource: https://clue.io/

Up-regulated or higher (85):
- ACTG1 (actin gamma 1)
- ADCY2 (adenylate cyclase 2)
- ADH5 (alcohol dehydrogenase 5 (class III), chi polypeptide)
- AKR1B1 (aldo-keto reductase family 1 member B)
- AKR1C2 (aldo-keto reductase family 1 member C2)
- ALG8 (ALG8 alpha-1,3-glucosyltransferase)
- AMDHD2 (amidohydrolase domain containing 2)
- ANGPT2 (angiopoietin 2)
- ANP32A (acidic nuclear phosphoprotein 32 family member A)
- APEH (acylaminoacyl-peptide hydrolase)
- APOE (apolipoprotein E)
- AQP1 (aquaporin 1 (Colton blood group))
- ARHGAP28 (Rho GTPase activating protein 28)
- ARHGEF3 (Rho guanine nucleotide exchange factor 3)
- ARPC2 (actin related protein 2/3 complex subunit 2)
- ASGR2 (asialoglycoprotein receptor 2)
- ASMTL (acetylserotonin O-methyltransferase like)
- ASRGL1 (asparaginase and isoaspartyl peptidase 1)
- ATP2C1 (ATPase secretory pathway Ca2+ transporting 1)
- ATP6V0C (ATPase H+ transporting V0 subunit c)
- ATP8B3 (ATPase phospholipid transporting 8B3)
- ATXN10 (ataxin 10)
- BCKDK (branched chain keto acid dehydrogenase kinase)
- BCLAF1 (BCL2 associated transcription factor 1)
- C5 (complement C5)
- CANX (calnexin)
- CAP2 (cyclase associated actin cytoskeleton regulatory protein 2)
- CAPZB (capping actin protein of muscle Z-line subunit beta)
- CARMIL1 (capping protein regulator and myosin 1 linker 1)
- CBLB (Cbl proto-oncogene B)
- CCDC40 (coiled-coil domain 40 molecular ruler complex subunit)
- CCL18 (C-C motif chemokine ligand 18)
- CCL25 (C-C motif chemokine ligand 25)
- CDC40 (cell division cycle 40)
- CDH3 (cadherin 3)
- CDHR1 (cadherin related family member 1)
- CEP72 (centrosomal protein 72)
- CEP76 (centrosomal protein 76)
- CHRNA9 (cholinergic receptor nicotinic alpha 9 subunit)
- CLCA2 (chloride channel accessory 2)
- COL8A2 (collagen type VIII alpha 2 chain)
- CTBP2 (C-terminal binding protein 2)
- CYLD (CYLD lysine 63 deubiquitinase)
- DCAF10 (DDB1 and CUL4 associated factor 10)
- DICER1 (dicer 1, ribonuclease III)
- EPN2 (epsin 2)
- ERLIN1 (ER lipid raft associated 1)
- FBXL12 (F-box and leucine rich repeat protein 12)
- FOXRED2 (FAD dependent oxidoreductase domain containing 2)
- GAPDH (glyceraldehyde-3-phosphate dehydrogenase)
- GPC1 (glypican 1)
- GUCY1B1 (guanylate cyclase 1 soluble subunit beta 1)
- HACD3 (3-hydroxyacyl-CoA dehydratase 3)
- HECW1 (HECT, C2 and WW domain containing E3 ubiquitin protein ligase 1)
- HLF (HLF transcription factor, PAR bZIP family member)
- HOMER2 (homer scaffold protein 2)
- HSPH1 (heat shock protein family H (Hsp110) member 1)
- IKBKB (inhibitor of nuclear factor kappa B kinase subunit beta)
- IRS4 (insulin receptor substrate 4)
- ITGA7 (integrin subunit alpha 7)
- JPT2 (Jupiter microtubule associated homolog 2)
- JUN (Jun proto-oncogene, AP-1 transcription factor subunit)
- MNAT1 (MNAT1 component of CDK activating kinase)
- MVB12B (multivesicular body subunit 12B)
- NOSIP (nitric oxide synthase interacting protein)
- PPARG (peroxisome proliferator activated receptor gamma)
- PRKAG2 (protein kinase AMP-activated non-catalytic subunit gamma 2)
- RAP1GAP (RAP1 GTPase activating protein)
- SH3BP5 (SH3 domain binding protein 5)
- SLC27A3 (solute carrier family 27 member 3)
- SLC38A6 (solute carrier family 38 member 6)
- SLC5A6 (solute carrier family 5 member 6)
- SNAPC3 (small nuclear RNA activating complex polypeptide 3)
- STK10 (serine/threonine kinase 10)
- SYK (spleen associated tyrosine kinase)
- TALDO1 (transaldolase 1)
- TANC2 (tetratricopeptide repeat, ankyrin repeat and coiled-coil containing 2)
- TATDN2 (TatD DNase domain containing 2)
- TRIM13 (tripartite motif containing 13)
- UBQLN2 (ubiquilin 2)
- UNC93B1 (unc-93B1 regulator of TLR signaling)
- UTP14A (UTP14A small subunit processome component)
- ZNF821 (zinc finger protein 821)
- ZNHIT2 (zinc finger HIT-type containing 2)
- ZWINT (ZW10 interacting kinetochore protein)

Down-regulated or lower (81):
ABCC6, ACO2, ACTR5, ADCK2, ADCY1, ADGRE3, ADRA1A, AKT1, ALOX5, ANKRD2, ANKRD36BP2, APPBP2, ARHGAP32, ARHGAP33, ATG3, ATP5MJ, ATP8B4, AXIN1, B3GAT3, BBIP1, BCL6, BMAL1, BTN3A1, C6orf62, CACNA1I,
CACNB1, CACNG1, CDC16, CDS1, CEP135, CES3, CLDN11, CLEC7A, CLSTN1, COL4A6, COX7A2, COX7B, CRYBB1, CSGALNACT2, CTAG2, DAXX, DEGS1, EED, EHBP1, EIF5A, EPS8L2, ERBB2, ETF1, FBXO5, FDFT1,
FERMT2, GHRHR, GJD2, GPATCH3, GPLD1, GRAMD1C, GRK3, GRM1, HAT1, HBB, JMJD6, KIFBP, LAMA3, LPGAT1, LSR, NENF, NRAS, OXCT1, PEX11A, POP4, PTK2, SHC1, SLC25A4, ST6GALNAC2, STAT5B,
TFDP1, TIMM17B, TOR1A, WASF3, WWC2, ZDHHC6
